WY-01-034
Homo sapiens, Enrichr library LINCS L1000 Chem Pert Consensus Sigs

Set type: genes differentially expressed after treatment with a drug or compound
Resource: https://maayanlab.cloud/sigcom-lincs/#/Download

Up-regulated or higher (247):
ABCC3, ABCC5, ACAT2, ACKR1, ACSL5, ACSS3, ACTB, ADGRF5, ADH1C, ADH5, ADIRF, AGT, AK4, ALDH4A1, ANG, ANKMY2, ANXA6, AOPEP, APCS, APOA2, APOC2, APOC3, ARFIP2, ARG1, ARHGDIB,
ARHGEF12, ASS1, ATMIN, ATP5PD, AUTS2, BAALC, BEX1, BZW1, BZW2, CAP2, CBX3, CCNA2, CD200, CD99, CDH1, CDH2, CDKN1B, CDO1, CEBPD, CEP57, CETN2, CFH, CFI, CHAC1, CHN1,
CHRDL1, CHST15, CLEC7A, CNN3, COQ8A, CPB2, CRIP2, CRYBG1, CSRP2, CTNNAL1, CYCS, CYP2J2, DCPH1, DDX3Y, DHCR24, DHRS2, DKK3, DLC1, DLK1, DNAAF5, DNAJB6, DPYSL2, DPYSL3, DUSP22, EBP,
EFHD1, EFNB2, EIF1AY, EIF4G2, F3, F9, FABP5, FABP7, FASN, FCGBP, FGF13, FGFR2, FKBP1B, FKBP3, FMO2, G0S2, GC, GFOD1, GGCT, GGH, GINS2, GLUL, GMFG, GNAI1, GNAS,
GPR88, GPX3, GPX7, GRWD1, GSTM3, GYG2, HACD3, HAL, HAMP, HILPDA, HOPX, HPGD, HPX, ICAM2, ICAM3, ID3, IFITM1, IFITM2, IFITM3, IFRD2, IL7R, INHBB, INHBE, IPO5, ISL1,
ITIH1, JMJD6, JPT1, KDM5D, KLF2, KRAS, KRT19, KRT8, LHFPL6, LPL, LYPD1, MAMLD1, MAP4K4, MAPKAPK3, MAT2A, MB, MBL2, MCM5, MET, METRN, MEX3D, MFAP4, MID1IP1, MNAT1, MOSPD1,
MPO, MREG, MRPL20, MSMO1, MTF2, MXRA7, MYB, MYO1B, NHERF1, NID2, NLGN4X, NSG1, NUP85, ORM1, PAICS, PBX3, PDPN, PDZD2, PENK, PIPOX, PLA2G2A, PLA2G5, PLAC8, PLAT, PLEKHA5,
PLIN1, PLS3, PLVAP, PNMA2, POLE2, POLR2L, PON1, PPP2R1B, PPP2R2B, PRDX2, PRKCA, PRMT1, PSMB3, PSMD10, PSMD13, PXDN, RAMP1, RARRES2, RBM3, RBP1, RBPMS, REEP1, RFC2, RIC8A, RPA3,
RPP40, RRP12, S100P, SCD, SELENOW, SEMA4C, SERPINB1, SERPINC1, SERPING1, SHB, SHQ1, SIRT3, SLC25A15, SLC43A1, SLC5A6, SLN, SMARCA1, SORBS1, SORT1, SOX11, SPARCL1, SPOCK2, SPRY1, SRD5A1, STEAP3,
SYBU, TAGLN2, TARP, THY1, TIMP3, TMEM164, TMOD1, TMT1A, TRIB2, TRIM14, TSPAN13, TTR, TUBA1A, TUBB2A, TUBB2B, TUBB3, UBL3, UBR7, UGT2B4, VAMP5, WEE1, ZBTB18

Down-regulated or lower (243):
ABCA2, ABCF1, ACKR4, ACSM3, ADM, AFF1, AGTR1, AIM2, AKR1C3, ANKRD12, APOL1, ARHGAP6, ARHGEF3, ARID1A, ATP11B, BCL2L2, BCL7A, BLNK, BMP2, BMP7, BTG1, BTG2, BTK, CA12, CALB1,
CAMK2N1, CAST, CCN1, CCN2, CCN3, CD2AP, CD40, CDH16, CDKN1A, CEBPG, CHGB, CLEC2B, COLEC12, COXFA4L2, CPB1, CRABP2, CREB3L2, CRH, CTBP2, CTSW, CUX1, CXCL1, CXCL2, CXCL3, CXCL8,
CYP1B1, DAB2, DCLK1, DDIT4, DHRS7, DSG3, DST, E2F2, ELF4, EML3, EMP3, EMX2, ERBB4, ESRRG, EXT1, FBN2, FOLR1, FOXC1, FOXD1, FRMD4B, FTH1, FXYD2, GALNT12, GATA3, GDF15,
GLRX, GNL2, GOLGA8A, GOLGA8H, GPNMB, GPR137B, GRAMD1C, GRB14, GREB1, GRIA2, GSDME, GSTP1, GULP1, HBB, HDAC9, HDDC2, HERPUD1, HLA-DMB, HMG20B, HMOX1, HOOK2, HOXB2, HOXB6, HPN, HSD17B14,
HSPA4, IL32, IPO13, IRF6, IRF8, JAK2, KAT6B, KCNJ15, KDM6A, KIF5B, KLHL24, KLK3, KRT14, KRT17, KRT81, KYNU, LAMA3, LAMC2, LAMP5, LDOC1, LGALS1, LGALS2, LGR5, LHFPL2, LOXL2,
LPXN, LRP2, MAF, MAFB, MAGEA12, MAGEA3, MAGEA4, MAGEA6, MAPKAPK2, MAST4, MBOAT7, MEF2C, MFSD12, MGP, MICAL1, MMP7, MT1E, MT1F, MT1G, MT1H, MT1HL1, MT1X, MT2A, MYO5A, MYOF,
NCALD, NCF2, NDRG1, NEFH, NEFM, NFIL3, NNMT, NOP53, NPEPL1, NQO1, NR0B1, NR3C1, NTRK2, NTS, NUPR1, NUSAP1, OFD1, OSBPL10, P2RX4, PACSIN3, PDE8B, PF4, PGAM1, PHIP, PI4KA,
PIK3CA, PIK3IP1, PLOD2, PRAME, PRKACB, PROCR, PRSS21, PTHLH, PTPRM, QPCT, RAB11FIP2, RAI14, RDH11, RELB, RERE, RFX5, RGS13, RNASET2, RNF128, SAT1, SCGB1D2, SCGB2A1, SCGB2A2, SCPEP1, SECISBP2L,
SERPINB2, SERPINB5, SFRP1, SGK1, SHOX2, SIDT2, SIM2, SKAP1, SLC25A38, SLC35F2, SLC3A1, SLC6A8, SLC7A7, SNAI2, SOAT1, SORBS2, SPEN, SPOCK1, SPON2, SQSTM1, ST14, STEAP1, STX4, SVIL, SYT1,
TFF1, TFF3, TGFBR3, TM9SF3, TMEM243, TMEM45A, TNC, TP63, TPBG, TPD52L1, TRIM2, TSPAN1, TUBB6, UGT8, USP3, WIF1, ZMAT3, ZMIZ1
